Organism: Homo sapiens
Source: Enrichr library LINCS L1000 Chem Pert
Set type: genes differentially expressed after treatment with a drug or compound
Resource: https://clue.io/

Up-regulated or higher (40):
- IL16 (interleukin 16)
- ULK2 (unc-51 like autophagy activating kinase 2)
- SASH3 (SAM and SH3 domain containing 3)
- AURKA (aurora kinase A)
- ESR1 (estrogen receptor 1)
- KLHL41 (kelch like family member 41)
- CEND1 (cell cycle exit and neuronal differentiation 1)
- RAP1GDS1 (Rap1 GTPase-GDP dissociation stimulator 1)
- AARS1 (alanyl-tRNA synthetase 1)
- NRXN2 (neurexin 2)
- CD3E (CD3 epsilon subunit of T-cell receptor complex)
- NFKBIB (NFKB inhibitor beta)
- CDV3 (CDV3 homolog)
- GCLC (glutamate-cysteine ligase catalytic subunit)
- PRR14 (proline rich 14)
- PSMD10 (proteasome 26S subunit, non-ATPase 10)
- TBC1D1 (TBC1 domain family member 1)
- TG (thyroglobulin)
- EPS8 (EGFR pathway substrate 8, signaling adaptor)
- ZWINT (ZW10 interacting kinetochore protein)
- ADGRE5 (adhesion G protein-coupled receptor E5)
- YRDC (yrdC N6-threonylcarbamoyltransferase domain containing)
- BCL10 (BCL10 immune signaling adaptor)
- IDUA (alpha-L-iduronidase)
- AP1M2 (adaptor related protein complex 1 subunit mu 2)
- ITGB3 (integrin subunit beta 3)
- PCNA (proliferating cell nuclear antigen)
- PYCR3 (pyrroline-5-carboxylate reductase 3)
- CDC14B (cell division cycle 14B)
- BCKDK (branched chain keto acid dehydrogenase kinase)
- TCTN1 (tectonic family member 1)
- AP2B1 (adaptor related protein complex 2 subunit beta 1)
- PDE4DIP (phosphodiesterase 4D interacting protein)
- GPATCH1 (G-patch domain containing 1)
- CCDC25 (coiled-coil domain containing 25)
- IGHM (immunoglobulin heavy constant mu)
- OGT (O-linked N-acetylglucosamine (GlcNAc) transferase)
- DNAI2 (dynein axonemal intermediate chain 2)
- ATP2A3 (ATPase sarcoplasmic/endoplasmic reticulum Ca2+ transporting 3)
- PRPF18 (pre-mRNA processing factor 18)

Down-regulated or lower (39):
ZZEF1, C1orf21, DRAM1, ABHD5, DMWD, PAX8, BBIP1, ZNF839, ASS1, FAT1, ZSCAN16, EPOR, CLDN15, POLR1HASP, ARL4C, IL1R1, ZNRF4, CUL5, ZPBP, ALDH3A2, BMP15, AGXT, AOC2, POLB, DAP,
BMP10, ACKR4, CLTB, ZRSR2, ETHE1, ZYX, ZNF93, ZNHIT1, CD7, ZNF84, CALCRL, RFC5, DR1, PPP1R17

Gene set: CPC001 HA1E 6H-ub 165 fumarate-10.0
